furazolidone-3358
Homo sapiens, Harmonizome dataset CMAP Signatures of Differentially Expressed Genes for Small Molecules

Set type: small molecule perturbation
Association: gene-small molecule associations by differential expression of gene following small molecule perturbation
Measurement: gene expression by microarray

Increased expression (100):
CHRNE PCDHGA8 PTGDS NPR1 PRB3 CD70 PLCH1 RAB6B PER1 SAG BRF1 GTF2A1 MAP3K1 SSX1 MUC2 TNFRSF25 PIM1 BCL2L10 LRRTM2 TMPRSS4 FGF16 H4C1 FRMD4B ONECUT2 SORBS1
SCGB1A1 STAC SLC1A7 MOBP DEF6 ARPIN CD1A NME5 ETV1 DNASE1L3 CLBA1 ASAP3 ADH7 CFTR IL1B TBXT TPM2 ARID1A CLEC11A ARHGEF1 DUSP10 ALDOB KHDRBS3 MVB12B KCNS1
TSPAN9 WDTC1 DNAJA4 CCDC40 SPTLC2 FGF2 SLC66A1 DUSP4 SLC15A1 GLDC APOL6 FBXO31 CA5B ZMAT4 NCOR2 KIR2DS1 SERPINB8 NR2F1 FAM182B GPR75 RPLP2 IRS4 HIPK2 ENTPD1 THEMIS2
KRT24 CAMK4 TDRD3 TPMT TMEM63A ELSPBP1 GPATCH4 FEZ1 RGS12 CD47 SNAPC5 UPF3A CLEC7A KRT2 HFE HEG1 NUDT7 MUC5AC NPR2 FKRP SNHG14 NAG18 GSTA1 TARP FAXDC2

Decreased expression (100):
- ACADSB (acyl-CoA dehydrogenase short/branched chain)
- ANKZF1 (ankyrin repeat and zinc finger peptidyl tRNA hydrolase 1)
- APLP1 (amyloid beta precursor like protein 1)
- B3GNT3 (UDP-GlcNAc:betaGal beta-1,3-N-acetylglucosaminyltransferase 3)
- BAG4 (BAG cochaperone 4)
- BCAS1 (brain enriched myelin associated protein 1)
- BEGAIN (brain enriched guanylate kinase associated)
- BET1L (Bet1 golgi vesicular membrane trafficking protein like)
- BPGM (bisphosphoglycerate mutase)
- C10orf95 (chromosome 10 open reading frame 95)
- C11orf16 (chromosome 11 open reading frame 16)
- C3 (complement C3)
- CBR4 (carbonyl reductase 4)
- CCDC71 (coiled-coil domain containing 71)
- CD82 (CD82 molecule)
- CINP (cyclin dependent kinase 2 interacting protein)
- CLGN (calmegin)
- CNTN1 (contactin 1)
- COX6A2 (cytochrome c oxidase subunit 6A2)
- CUEDC1 (CUE domain containing 1)
- CYP4B1 (cytochrome P450 family 4 subfamily B member 1)
- CYP4F12 (cytochrome P450 family 4 subfamily F member 12)
- DHX35 (DEAH-box helicase 35)
- DIXDC1 (DIX domain containing 1)
- DMTN (dematin actin binding protein)
- EFNA3 (ephrin A3)
- ELOVL4 (ELOVL fatty acid elongase 4)
- ENTPD5 (ectonucleoside triphosphate diphosphohydrolase 5)
- EPHX2 (epoxide hydrolase 2)
- ERCC6 (ERCC excision repair 6, chromatin remodeling factor)
- FAM186A (family with sequence similarity 186 member A)
- FBXO22 (F-box protein 22)
- FBXW4P1 (F-box and WD repeat domain containing 4 pseudogene 1)
- GALK1 (galactokinase 1)
- GALNT12 (polypeptide N-acetylgalactosaminyltransferase 12)
- GFI1 (growth factor independent 1 transcriptional repressor)
- GMPR (guanosine monophosphate reductase)
- GNG13 (G protein subunit gamma 13)
- GPATCH2L (G-patch domain containing 2 like)
- GPR157 (G protein-coupled receptor 157)
- GPR19 (G protein-coupled receptor 19)
- GRAMD1C (GRAM domain containing 1C)
- GREB1L (GREB1 like retinoic acid receptor coactivator)
- H2AC13 (H2A clustered histone 13)
- HCFC2 (host cell factor C2)
- HDAC11 (histone deacetylase 11)
- HIVEP3 (HIVEP zinc finger 3)
- HS3ST3A1 (heparan sulfate-glucosamine 3-sulfotransferase 3A1)
- HTR1E (5-hydroxytryptamine receptor 1E)
- INO80D (INO80 complex subunit D)
- ITPA (inosine triphosphatase)
- KANSL1L (KAT8 regulatory NSL complex subunit 1 like)
- KBTBD11 (kelch repeat and BTB domain containing 11)
- KCTD7 (potassium channel tetramerization domain containing 7)
- KIF20A (kinesin family member 20A)
- LAMP3 (lysosome associated membrane protein 3)
- LARP6 (La ribonucleoprotein 6, translational regulator)
- LOXL3 (lysyl oxidase like 3)
- LRRC49 (leucine rich repeat containing 49)
- LY86 (lymphocyte antigen 86)
- LZTS3 (leucine zipper tumor suppressor family member 3)
- MALL (mal, T cell differentiation protein like)
- MFGE8 (milk fat globule EGF and factor V/VIII domain containing)
- MMP2 (matrix metallopeptidase 2)
- MORN1 (MORN repeat containing 1)
- OPLAH (5-oxoprolinase, ATP-hydrolysing)
- PCDHB8 (protocadherin beta 8)
- PHF14 (PHD finger protein 14)
- PLCD1 (phospholipase C delta 1)
- PLEKHO2 (pleckstrin homology domain containing O2)
- PPIP5K2 (diphosphoinositol pentakisphosphate kinase 2)
- PPP2R3B (protein phosphatase 2 regulatory subunit B''beta)
- PSG4 (pregnancy specific beta-1-glycoprotein 4)
- PTK6 (protein tyrosine kinase 6)
- RAB3A (RAB3A, member RAS oncogene family)
- RCBTB2 (RCC1 and BTB domain containing protein 2)
- RHBG (Rh family B glycoprotein)
- ROM1 (retinal outer segment membrane protein 1)
- RPL10L (ribosomal protein L10 like)
- SAYSD1 (SAYSVFN motif domain containing 1)
- SCAI (suppressor of cancer cell invasion)
- SIX1 (SIX homeobox 1)
- SKI (SKI proto-oncogene)
- STON1 (stonin 1)
- TAF15 (TATA-box binding protein associated factor 15)
- TBC1D2 (TBC1 domain family member 2)
- TCP10L3 (t-complex 10 like 3 (pseudogene))
- TMEM8B (transmembrane protein 8B)
- TPK1 (thiamin pyrophosphokinase 1)
- TRPV1 (transient receptor potential cation channel subfamily V member 1)
- WDCP (WD repeat and coiled coil containing)
- WDR33 (WD repeat domain 33)
- XDH (xanthine dehydrogenase)
- ZFHX2 (zinc finger homeobox 2)
- ZIC3 (Zic family zinc finger 3)
- ZMYM3 (zinc finger MYM-type containing 3)
- ZNF10 (zinc finger protein 10)
- ZNF212 (zinc finger protein 212)
- ZNF230 (zinc finger protein 230)
- ZSWIM1 (zinc finger SWIM-type containing 1)
